# deferoxamine-485

Organism: Homo sapiens
Source: Harmonizome dataset CMAP Signatures of Differentially Expressed Genes for Small Molecules
Set type: small molecule perturbation
Association: gene-small molecule associations by differential expression of gene following small molecule perturbation
Measurement: gene expression by microarray

Increased expression (97):
ACAA2, ACACA, ADAMTS2, ADAMTS7, ADIRF, ADM, AIM2, AKR1B1, ALOX5, ANKZF1, ATG13, BAZ2A, BHLHE40, BIK, BNIP3, BNIP3L, BTN2A1, CACNA1I, CADM3, CAV3, CCDC85C, CD6, CHRNA3, CYFIP2, DDIT4,
DHRS9, DLC1, DLK2, DUSP22, EGFL7, ENO2, FAM174B, FGD6, FLNC, GADD45B, GAP43, GOSR1, GYPC, HK2, KDM4B, L1CAM, LGALS8, LILRA2, LINC00339, LMTK1, MBD2, MOB3B, MPPED1, MYH10, MYL10,
NDRG1, NIPAL2, NOL3, ORC4, PADI1, PAIP2B, PDCD1, PDCD4, PFKFB3, PGK1, PGRMC2, PIK3IP1, PLPPR2, PNRC1, PPFIA4, PRSS53, PSG9, PSMB10, RAPGEF3, RARA, RING1, RPS2, RUNX1, SEZ6L, SFXN3,
SH3BP2, SIDT2, SIK3, SLC25A4, SOCS7, SOX9, STBD1, SYNGR1, TBL2, TCF3, TCP11L1, TINAGL1, TMPRSS5, TNFAIP8, TNFRSF21, TPMT, TRAF6, TRIM33, TWF1, UBOX5, VAPB, ZBTB14

Decreased expression (98):
TBCC, FLVCR2, TNFRSF8, STARD5, C2, EXOC6B, TNFSF18, WDR19, MIP, CDIPT, NNAT, ZBED2, ZNF140, CDC45, KIFC1, GMEB1, CCL16, AXIN1, SUSD4, COA7, PLK1, LENEP, PLGRKT, NRSN2, KCNMB3,
NOL6, OMG, NOX5, IL12RB1, ZNF446, KLF15, FANCF, ARL4A, GABRG2, TTC4, KLHL28, TRAPPC14, VPS9D1, CENPE, DAAM1, CD5, NAGPA, TIMP2, MYOC, BCL9, PLCXD1, RNF141, AURKA, FUZ, CYP19A1,
ATXN2, CDCA8, ZDHHC13, KIF18B, CCL19, PRDM14, GLMN, PRR11, PRODH2, KREMEN2, HIVEP3, CAMKV, CYP2B7P, H1-2, HMMR, P2RX5, DSCAM, RNF39, CPTP, LMO3, DAPP1, MADCAM1, USB1, CKAP2, TBXT,
POLD4, IRF9, JAM3, ARSF, ZNF281, DYSF, FAM174C, HSPB6, RASL10A, KIF14, KIF23, ZNF264, CTRB2, NPFFR1, PLEKHA1, CCT6B, CROT, GJB1, BORA, ZFP36, OR7E47P, AMOTL2, CLCN5
